# AA-19-EX72_0.01uM

Organism: Homo sapiens
Source: Harmonizome dataset NIBR DRUG-seq U2OS MoA Box Gene Expression Profiles
Set type: drug perturbation
Association: gene-drug perturbation associations by differential expression of gene following drug perturbation
Measurement: gene expression by RNA-seq

Dose=0.01uM, (Z)-3,5-Diamino-6-chloro-N-((R)-4-(3-(4-((S)-2,3-dihydroxypropoxy)phenyl)propyl)imidazolidin-2-ylidene)pyrazine-2-carboxamide targeting SCNN1A (Novartis, 59334199)

Increased expression (5):
FKBP1A, VIM, C19orf33, RPS16, VAPA

Decreased expression (3):
TRIM27, RHOBTB3, TOR1B

Link: https://pubchem.ncbi.nlm.nih.gov/compound/59334199
